Gene list: LJP008 HCC515 24H-CGP-60474-0.12
Species: Homo sapiens
Database: Enrichr library LINCS L1000 Chem Pert
Set type: genes differentially expressed after treatment with a drug or compound
Resource: https://clue.io/

Up-regulated or higher (96):
TRBC1, TIPARP, ALDOA, PECR, IDS, SPON1, PBX3, C1orf54, HMOX1, HOMER1, ESR1, CCL20, HLA-DQA1, MCTP1, CFB, EMC3, SOX9, ANO3, TCF7L2, GPX3, ITGB7, CKB, RNMT, ITPR1, ARPP19,
CTSB, NPY, ENO2, UCHL1, CFD, TNS1, LST1, GOLM1, AKR7A3, SCG2, HBE1, PCP4, PNMA1, GRIA2, AIF1, EMP3, TPP1, CXCL10, TCEAL9, DUSP10, AGT, HACD1, HLA-DPA1, HBEGF, NCAM1,
SELENOP, BEX1, TRIO, MEIS2, LYZ, SCD5, AKR7A2, ZSCAN18, H1-2, EGR1, ATXN1, WT1, TSPAN7, HBB, CCR1, GLUL, ZNF91, KCND3, TFF1, LGALS2, HLA-DMA, CST3, PHLDA1, STC1, HLA-DQB1,
CXCL8, PLVAP, MAPT, CHERP, MAN2B1, TMEM158, TMOD1, MXI1, LPAR2, TAPBP, SFN, FOSL1, PTGS1, PRKCB, TENT5A, CLDN10, PEG3, PDZK1, PCDH9, CCL5, SLC39A6

Down-regulated or lower (101):
ACD, ACOT9, AKR1B10, ALCAM, AMIGO2, ANXA3, ATMIN, ATP1B1, BLVRA, BUB3, CACYBP, CALR, CD164, CD24, CD59, CDC20, CDC25B, CEACAM1, CEACAM6, CMAHP, DCK, DCN, DDIT4, DKK1, DLD,
DLK1, EEF1D, EFEMP1, ELF5, FGB, GABRP, GDI2, H2AZ2, HDDC2, HMGB1, HSD17B2, HSP90AA1, HSPA8, HSPD1, HSPH1, ID2, IFNAR1, IGHD, IGHM, IGKV1-5, IGKV4-1, IGL, IGLL3P, IGLV2-23, IL1R2,
IPO7, IVNS1ABP, JCHAIN, KCTD12, KRT14, KRT5, KRT7, LAMB1, LTBP2, LTF, MACF1, MGP, MKNK2, MPHOSPH6, MRPL12, MTHFD2, MZB1, NFIB, OGT, OPN3, OXA1L, PCNA, PLCB4, POU2AF1, PROM1,
PSMG1, RARRES1, RASSF2, RBBP4, RGS13, RGS2, RPL37A, RPS6KA1, S100P, SCGB2A2, SERHL2, SERPINB5, SMC4, SORL1, SPARC, STOM, SYNCRIP, SYNM, TBC1D4, TFRC, TNFRSF17, TOB1, TOP2A, TXNIP, UGT2B17,
YWHAE
